Organism: Homo sapiens
Source: Harmonizome dataset LINCS L1000 CMAP Signatures of Differentially Expressed Genes for Small Molecules
Set type: small molecule perturbation
Association: gene-small molecule associations by differential expression of gene following small molecule perturbation
Measurement: gene expression by L1000 assay

Increased expression (68):
1060P11.3, ADA2, ADM, ALB, AMIGO2, AZGP1, BTG2, C3, CAMK2N1, CAV1, CCND2, CD200, CD24, CLEC2B, COL15A1, COL1A2, COL5A2, CXCL10, CXCL11, CXCL9, DEPTOR, DIPK1A, DSG2, EDNRA, ESR1,
FGL2, GABBR2, GUSBP11, H1-2, H2AC6, HHEX, HOPX, HOXB2, IFI16, IGFBP5, IGL, IGLL3P, JCHAIN, KRT15, LPAR6, MAN1A1, MEF2C, MTSS1, NID2, NT5E, PEG3, PLAAT3, PLAAT4, PLCB1, PLPP3,
RALB, RCBTB2, RGCC, S100A8, SCGB1D2, SCGB2A2, SERINC5, SPARCL1, SPRY1, ST6GAL1, SULF1, TBC1D31, TBX3, TMEM123, TOX3, TSPAN7, XIST, ZBED2

Decreased expression (40):
BEX3, BLTP2, BST2, C6orf62, CDK6, COASY, COCH, COL1A1, CTTN, CYBA, DLC1, FKSG49, FLOT2, FOLR1, FPGS, HOXC6, IL7R, LAMC1, LGALS3BP, LOX, LTBP3, MAGED1, PENK, PKM, PLEC,
PRKCA, PRR7, SLC16A3, SORBS3, STAT3, STXBP1, STXBP2, TAGLN2, TENT5A, TFAP2B, TGFBR2, TMED3, UGCG, ZFP36L2, ZMAT3

Gene list: BRD-K25731886_-666_HA1E_6.0_h_10.0_um
